Organism: Homo sapiens
Source: Harmonizome dataset LINCS L1000 CMAP Signatures of Differentially Expressed Genes for Small Molecules
Set type: small molecule perturbation
Association: gene-small molecule associations by differential expression of gene following small molecule perturbation
Measurement: gene expression by L1000 assay

Increased expression (94):
1060P11.3, AGAP1, ALOX5AP, ARID5B, BRD2, BTG3, CA2, CALD1, CCL5, CD55, CKB, CLEC2B, CRABP2, CX3CL1, CXCL10, CXCL13, CXCL9, DEPP1, DIPK1A, DNAJB9, DUSP1, DUSP8, EFNA1, EGR1, GADD45A,
GBP1, GEM, HBP1, HERPUD1, HLA-E, HMGCS1, HSPA6, ICAM1, IDO1, IER2, IER3, IER5, IFRD1, IGFBP5, IL32, INSIG1, JUN, JUNB, JUND, KDM3A, KLF4, KLF5, KLHL24, KRT6B, LGALS8,
LYPD3, MAFF, MARCHF6, MEIS2, MEST, MTSS1, N4BP1, NDRG1, NFKBIA, NR4A3, NXN, PAPSS2, PDLIM3, PDZD2, PEG10, PHLDA2, PPP1R15A, PTN, PTPRC, RAD21, RELB, RGS1, RGS16, RLF, RSRC2,
SAMSN1, SCGB2A2, SLC25A36, SOD2, SPRED2, SQLE, TCF4, TLK2, TMEM176B, TMSB15A, TNFAIP3, TNFSF10, TRIB3, VEGFA, WAC, XCL1, XIST, ZC3H12A, ZFP36

Decreased expression (42):
STOM, TCN1, AURKA, LMO2, RPS11, IGF1R, SPINK1, NPC2, ELK3, TMEM47, CCNF, NPY, GMDS, ADD3, DCPH1, CHMP6, SORL1, PPP3CA, MKI67, FAM111A, NQO1, PRSS23, TSPYL5, PLK1, QDPR,
CD24, PRR7, CD59, CIRBP, CCND2, CYP4B1, TSPAN8, ALCAM, DHRS2, LAMC1, PPARG, SPINT2, CYTL1, ACAA1, AKR1C3, DKK1, SERPINA3

Gene set: BRD-K17140735_-666_A375_6.0_h_11.1_um
